CPC006 HCC15 6H-tl hras26 brd-k01877528-10.0
Homo sapiens, Enrichr library LINCS L1000 Chem Pert

Set type: genes differentially expressed after treatment with a drug or compound
Resource: https://clue.io/

Up-regulated or higher (74):
ACAA2, ADRA1A, AK2, ANGEL2, APOE, ARHGAP33, ARID4B, ATG9A, ATP1B1, ATP6V0E1, ATXN2L, AURKA, BRD3OS, CD4, CD44, CDC25B, CEP104, CEP76, COPZ2, CREB3L1, DDX4, DERA, DICER1, DKFZP434A062, DNAI2,
DSG2, DYNC1LI1, ETV2, FOXC2, HNRNPA3, HOMER2, HSP90B1, IGHM, JUN, KARS1, LAP3, MELK, MPC2, MPP3, MTMR7, NOTCH1, NPEPL1, NPHP4, NUDT21, PGAM1, POU5F1P4, PPM1H, PRG4, PRR14, PTK2B,
PTMA, RAD50, REEP4, RPA1, RPL28, RPS6KB1, SOX11, STK38, TLCD3A, TM4SF1, TRIM13, UBQLN2, UBR7, WNT7A, WSB2, YIPF1, ZNF362, ZNF586, ZNF839, ZNF93, ZNRF4, ZRSR2, ZZEF1, ZZZ3

Down-regulated or lower (53):
ABCC6, ACTR5, ADCY2, ADD3, ADRB3, AIMP2, ALOX5AP, ARHGAP25, ARHGAP35, ATF7IP, ATP6V0E1, ATXN7L1, B4GALT7, BAD, BLNK, BLOC1S1, CACNA1I, CAT, CDC14A, CISD1, CMKLR1, CRB1, CSNK2A1, DAXX, DHRS2,
DPF2, EID1, ENG, EPHA3, EPRS1, ERAP1, FEV, FXR2, GATA3, GRK3, H1-1, HESX1, HHLA1, NPAS2, OGT, OXCT1, PHC1, PLCB3, POU3F3, STAT5B, TGFB3, TSPAN3, ZNF783, ZNF787, ZNF79,
ZNHIT2, ZNHIT3, ZNHIT6
